Organism: Homo sapiens
Source: Harmonizome dataset Tahoe Therapeutics Tahoe 100M Perturbation Atlas
Set type: drug perturbation
Association: gene-drug perturbation associations by differential expression of gene following drug perturbation
Measurement: gene expression by RNA-seq

Increased expression (100):
NAMPT, RUNX1, ELL2, SPAG9, FHIP1A, ATP13A3, SLTM, TBC1D22A, AGO2, RICTOR, DTNA, RAP1B, GSK3B, ANKRD10, ARRDC3, GLS2, FAM13A, TSC22D2, NGLY1, CES1, SMAD3, LRP1B, PUM2, STAT1, ZNF292,
ZFAND6, KCMF1, UVRAG, TOP1, UBA6, KDM6A, ARID2, USP9X, LANCL2, HELZ, SOD2, GPAT3, VOPP1, BRWD3, RASA2, SMURF1, PTPN12, CSNK1A1, SEMA4B, ANXA5, JMJD1C, NCKAP1, NUP58, PPP6R3, HIVEP2,
RNF145, CEMIP, PTGS2, PTPRJ, RNMT, CAMTA1, KANSL1, KMT2E, BTAF1, RBPJ, HOOK2, UBE2D3, ABTB2, FNDC3B, KCNMA1, NDUFV2, PITPNC1, GRAMD1B, ADAM17, ITGA2, CDC73, GBE1, CYLD, PPFIA1, OGA,
RPS6KA3, TMEM165, GPATCH2L, GPC6, RABGEF1, EP300, ARL8B, KIAA1217, NFKB1, FNIP1, STRN3, SLC35F5, NPTN, TFG, MARK3, CPEB2, MED13L, WDR26, PDE8A, RNF24, OGT, USP34, KDM7A, MAP7, ROBO1

Decreased expression (100):
GAPDH, TMSB10, ACTG1, CAV1, PKM, GPRC5A, EGR1, ASPH, S100A10, LMO7, LDHA, PTMA, TPT1, ERO1A, HSP90B1, MT2A, CD55, CEACAM5, FTL, CST3, KRT7, FTH1, NDRG1, KRT18, CEACAM6,
MYL12A, SCEL, RPL35A, SLC38A2, RPS3, PABPC1, CALM1, S100A6, EIF1, POTEF, CAV2, LOC112694756, ATP1B1, GOLGB1, IFI6, B2M, HDLBP, S100P, SEC61G, ENO1, IGFBP3, S100A11, P4HB, CANX, PATJ,
YWHAB, GNPDA1, EGFR, CCND1, AREG, PERP, KRT8, HSP90AA1, CXCL8, GNAS, MAML3, CPE, INTS6, TPM4, CUX1, IGFBP5, WASF2, AGR2, DSPP, HLA-B, ZMYND8, ARIH1, S100A9, HMGA1, MKNK2,
ATF4, SRRM2, ANXA1, PFN1, MCL1, LOC102724023, EMP1, STC1, RPS6, PHLDB2, KRT19, RPS8, NUCKS1, RPS25, RPLP1, SLC16A3, THSD4, SERF2, EIF4G3, MT1X, AHNAK, UBC, PDIA3, ANXA2, RPL19

Gene list: Hydroxyurea_NCI-H1573
Hydroxyurea perturbation in NCI-H1573 cell line (Tahoe Therapeutics)
